CRCGN010_HEPG2_24H:C16
Homo sapiens, Harmonizome dataset Carcinogenome Chemical Perturbation Carcinogenicity Signatures

methylethylketoxime 4.95 um perturbation at 24 h in HEPG2 (Carcinogenome)

Set type: small molecule perturbation
Association: gene-small molecule perturbation associations by differential expression of gene following small molecule perturbation
Measurement: gene expression by L1000 assay

Increased expression (33):
MAMLD1 CXCL2 CCL2 NR1H2 CLPX STIMATE CHMP6 UBQLN2 ADGRE5 SNAP25 ST3GAL5 IKBKE IDE KCNK1 FZD7 PRR15L ABHD6 NOSIP LOC122526780 LPAR2 SMAD3 GSTZ1 CDC45 GPER1 CCNF
CHN1 MLLT11 PARP2 CYCS COX8A AKT1 MEST TREM1

Decreased expression (27):
- ARID5B (AT-rich interaction domain 5B)
- HSD17B11 (hydroxysteroid 17-beta dehydrogenase 11)
- TUBB6 (tubulin beta 6 class V)
- DHRS7 (dehydrogenase/reductase 7)
- MRPS2 (mitochondrial ribosomal protein S2)
- FAIM (Fas apoptotic inhibitory molecule)
- TIMM9 (translocase of inner mitochondrial membrane 9)
- CAB39 (calcium binding protein 39)
- CDC20 (cell division cycle 20)
- KDM3A (lysine demethylase 3A)
- HERPUD1 (homocysteine inducible ER protein with ubiquitin like domain 1)
- FABP5 (fatty acid binding protein 5)
- RNF167 (ring finger protein 167)
- YME1L1 (YME1 like 1 ATPase)
- MAPK13 (mitogen-activated protein kinase 13)
- TCTN1 (tectonic family member 1)
- PEG10 (paternally expressed 10)
- NR2F6 (nuclear receptor subfamily 2 group F member 6)
- PPOX (protoporphyrinogen oxidase)
- ITGB1BP1 (integrin subunit beta 1 binding protein 1)
- GNAS (GNAS complex locus)
- NGRN (neugrin, neurite outgrowth associated)
- ABCA5 (ATP binding cassette subfamily A member 5)
- HNRNPF (heterogeneous nuclear ribonucleoprotein F)
- C5 (complement C5)
- DYNC2LI1 (dynein cytoplasmic 2 light intermediate chain 1)
- ZMIZ1 (zinc finger MIZ-type containing 1)
